Insulin-Like Protein-7 Igfbp7 Hepatocellular GSE85427 1
Mus musculus, Enrichr library RNAseq Automatic GEO Signatures Mouse

Study: GSE85427
Set type: genes differentially expressed between conditions of a GEO RNA-seq study

Up-regulated or higher (250):
1110059E24Rik 2410002F23Rik 2610005L07Rik 4833420G17Rik 9330151L19Rik A930033H14Rik Abcc10 Abcc2 Abcd4 Abhd17b Acot12 Acot4 Acy1 Adamts13 Adcy6 Adh7 Adrb3 Afmid Ahcyl Aifm2 Akap8l Amotl2 Anapc5 Ankrd16 Anks3
Ap5z1 Por Arglu1 Arhgap21 As3mt Asl Aspdh Atosb BC025446 BC089597 Bcat2 Bcl2l11 Bhlhe40 Bmp1 Bnip3 Brpf3 Ccdc142 Ccl27a Ccnl2 Ccno Ccnt2 Cdip1 Cdk18 Ces1b Ces1d
Cfap100 Chd1 Chd3 Chst10 Ciart Cipc Cnot12 Col27a1 Cpt1a Crebzf Csrnp1 Ctns Cyp17a1 Cyp26b1 Cyp2j9 Cyp39a1 Cyp4a32 D930048N14Rik Dcaf6 Dclre1c Dennd5b Dgat2 Dido1 Dmac2 E030018B13Rik
Echdc2 Eci2 Ehbp1 Enpp1 Enpp2 Entpd4 Entpd4b Epha2 Fam107a Fam13a Fam193b Fam76a Fbxo31 Fchsd2 Fgf1 Fhad1 Fkbp5 Fnip1 Fzd4 G0s2 Gas2l3 Gemin2 Gfra1 Ggnbp1 Gm11847
Gm14654 Gm16867 Gm20708 Gm21049 Gm8941 Gm9978 Grik5 H2-K2 Hic2 Hsd3b2 Idi1-ps2 Inpp4a Itpr1 Josd2 Kcnn2 Kdm6b Kifc2 Klf10 Klhdc8b Leng8 Lgals4 Lipg Lrp4 Lrrc45 Mafg
Map3k5 Gckr Mapt Marveld1 Mcoln1 Med1 Metap1d Mettl25b Micall1 Mmp12 Mob3c Mrip-ps Mroh2a Mms19 Mterf3 Mtx3 Mylk N4bp2l1 Nampt Ncapd3 Nek8 Ngef Nhlrc2 Nmrk1 Notum
Npr2 Nr1i3 Nrbp2 Nrn1 Nt5c3 Odf2 Ogt Osbpl1a P2ry2 Pabpn1 Pank3 Pcsk4 Pdpr Per3 Pfkfb1 Pitpnm3 Pnisr Pnn Pnpla6 Ppcdc Prr3 Psd3 Ptp4a1 Qtrt2 Rab30
Rabggta Rdh9 Retreg1 Rev1 Rhbdd2 Rhobtb1 Rnf186 Rnpc3 RP23-316L10.2 Rsrp1 Sall1 Sec61a2 Serpina6 Sertad2 Slc12a7 Slc12a9 Slc16a12 Slc1a2 Slc22a5 Slc25a34 Slc2a4rg-ps Slc39a14 Slc43a1 Slc5a6 Slc6a9
Slco1a4 Smad7 Snrnp70 Sorbs3 Srrm2 Srsf5 St3gal5 Stap2 Stk35 Sult1a1 Sult1d1 Surf2 Tbx3 Tia1 Tial1 Tk1 Tlcd1 Tle2 Tmem245 Tmem25 Tor1b Tox Trim41 Trub1 Tubgcp3
Vamp1 Vamp2 Vegfa Wdr31 Wee1 Wipf3 Wsb1 Xlr3a Xlr3b Xylb Zbtb44 Zc3h8 Zfas1 Zfc3h1 Zfp101 Zfp113 Zfp275 Zfp292 Zfp354a Zfp395 Zfp629 Zfp839 Zkscan7 Znrf1 Zpr1

Down-regulated or lower (250):
H2-K1, Ttll12, Lsp1, Gadd45gip1, Adipor2, Tgtp2, Ly6a, Lrrc59, Papss1, Pkm, H2-Q7, Evl, C1qc, Rpusd1, Cybb, Kifc3, Nme6, Tmed9, Cotl1, Gm5431, Tgtp1, Hk1, Bst2, Prxl2b, Gask1a,
Gsta1, Manf, G6pc1, Ifit2, Cd300ld, Slc7a8, H2-Ab1, H2-D1, Cd5l, Ifi27l2b, Atp4a, Ugt2b38, Sirpa, Il2rg, Gbp4, Ntrk2, Clic1, Fat4, Eva1c, Dhx58, Dock2, Clock, Cyp4a12a, Mki67, Comt,
Tmsb4x, Mcm6, Slc30a10, Folr2, Cttnbp2nl, Itpk1, Reep5, Themis2, Pea15a, Cenpf, Cd53, Atp10a, Tyrobp, Fgd1, Plac8, Lrrc25, Pmepa1, Serpina3f, Il2rb, Fabp5, Ifi47, Csf1r, Sdf2l1, Itgal, Cd74,
Sae1, Tpx2, Serpina3g, Uba5, Ckb, Ppm1f, Nenf, Slc41a2, Dhrs9, Nek6, Hspa5, Mmp28, Lpl, Cldn2, Map7d1, Nans, Kif23, Rac2, Cfp, Lrg1, Plekha2, BC029214, Mtmr11, Cd44, Ugt2b35,
Vsig4, Fcer1g, Sec61b, Cxcl10, Ddc, Irf7, Rsad2, H2-DMa, Cptp, Slc15a3, Rnf144b, Usp18, Chid1, Plekhb2, Itm2c, Igfbp7, Msn, Cmtm6, Serpinb9, Znrf2, Aif1, Cited2, Tmem26, A530064D06RIK, Pou6f1,
Tgm2, Il18bp, Spp1, Rasgrp1, Spcs2, Lgmn, Zbp1, Cd68, Ces2e, Hspb1, Kcnj10, Zbtb9, Apobec3, Gbp3, Ccdc88b, Hipk2, C1qa, Gstm4, Fgl2, Sell, Ap2a2, Ifit1, Apol9b, Psmb8, Anxa5,
Gm379, Art2b, Acsl6, Lrp2, Samhd1, H2-Eb1, Gabrb3, Ly6e, Sco2, Laptm5, Hebp2, Abcb1b, Gatm, Clec4a1, Dcaf12l1, Prok1, Cd84, Ncald, Itgb2, Gimap4, Fcgr1, Gbp6, Hpx, Epb41l3, Ces1g,
Gas7, Cyth4, Nnt, Gbp10, Jpt1, Ly86, Ifi27l2a, Fyb2, Cnn2, Cyp2u1, Tars1, H2-Aa, Frzb, H2-DMb1, Me2, Tmem43, Lcp2, Clec4n, Abhd5, Wdfy1, Septin11, Ift122, Jpt2, Abcg1, Slc11a1,
Kif20a, Stk10, Cnp, S100a10, Stom, Parp14, Cd52, Apol9a, Ces2g, Hck, Irgm1, Mlkl, Ifi27, C1qb, Isg15, Fcna, Hapln4, Entpd1, Atp11a, Ctss, Cxcl9, Tmem218, Ccl2, Basp1, Mob3a,
Cmpk2, Gbp2b, Cdh1, Adgre1, Fscn1, Pik3cd, Tubb4b, Mpeg1, Hectd2, Gbp2, Lgals3bp, Syk, Reg2, Ostc, Arhgap24, Stx11, Tifab, Ifi209, Podxl, Axl, Sdc3, Cyp4a12b, Orm1, Mbl1, Calm3
